# TEK knockdown 96h HA1E

Organism: Homo sapiens
Source: Enrichr library L1000 Kinase and GPCR Perturbations
Set type: genes differentially expressed after knockdown, knockout, mutation or overexpression of the named gene
Resource: https://clue.io/

Up-regulated or higher (300):
ABCB9, ABCF2, ABO, ACAD10, ACE, ACOT11, ADAM20, ADCYAP1R1, ADM2, ADPRH, ADRB3, AFF1, AFF2, AKAP5, AMELY, ANGEL2, ANKMY1, ANKRD26, ANXA13, AP3S2, ARL4D, ATG2B, ATM, ATXN7L1, AVIL,
AVL9, BBC3, BCAT2, BCL2, BORCS8, BTRC, C10orf88, C5AR2, C6orf47, CACNA1I, CAMK2A, CARD14, CC2D1A, CCDC25, CCDC30, CDC42EP2, CDH15, CDK10, CDK13, CDK5R1, CDKN2D, CHRNA4, CHRNE, CLDN11, CLK3,
CLN6, CLUH, CNOT3, CNOT4, COPS8, CPSF1, CREBL2, CRYGC, CSTA, CT62, CUL9, CXXC1, DAPK2, DCAKD, DGCR8, DMC1, DMWD, DNAH3, DOC2A, DRC4, DRD4, DTNB, DTX3, DYRK1B, ECE1,
EFCAB6, EFCC1, EGFR, EHMT2, EML2, ERICH1, ESRRA, ESS2, EXOC7, EYA3, F2RL2, FAM182B, FAM32A, FBXL6, FKBP8, FOXP3, GABRB2, GARRE1, GEMIN7, GJB5, GJD2, GNAT1, GOLGA2P5, GPN2, GPR153,
GPR45, GPR50, GPRIN2, GRIK5, GRK1, GRTP1, GUCY2C, H2BC11, HFE, HNF1A, HNF4G, HRH3, HUS1, IDE, IFNA6, IGHV5-78, IKBKB, ING2, INPP1, INTS1, IRF2BP1, ITPK1, KCNC3, KCNG2, KCNJ5,
KCTD2, KIAA1661, KIF1C, KIF2A, KIF5A, KMT2D, L2HGDH, L3MBTL1, LIM2, LIMK1, LINC03124, LOC100294145, LOC100506571, LOC646934, LPAL2, LPCAT3, LRRC14, LUC7L2, LY9, MACF1, MAPK11, MAPK8IP2, MAPK8IP3, MBL1P, MCF2,
MED9, MEGF8, MIEF1, MIER2, MKRN3, MLH3, MOGAT2, MSI1, MTHFSD, MTMR12, MTO1, MYBBP1A, MYO15A, NAB2, NFYA, NKX2-8, NOCT, NPAS2, NRF1, NSUN5P1, NUDT9, OBSCN, OCM2, ODF1, OPRL1,
OR1F2P, OR2H1, OR7E156P, OSBPL10, OSBPL7, P2RX2, PCDHA3, PCDHGA3, PCDHGA8, PCNX2, PDCD11, PDE3A, PHAF1, PHF24, PIK3C3, PLCB3, PLCH2, PLEKHG3, POLL, POLR2A, PPARA, PPP6R1, PRKAR1B, PRPF31, PRPH2,
PTCH1, PTGS2, QPCTL, QRSL1, RANBP17, RBM48, RBMXL2, RCC1L, RFC2, RGP1, RGS6, RHEB, RNF170, RNF40, RPS28, RRN3P1, SAFB, SAMD14, SBF1, SCAND2P, SDK2, SEMA6B, SH3BP2, SHANK1, SLC15A1,
SLC24A1, SLC25A16, SLC52A2, SLC9A3, SNRNP70, SPPL2B, SPTLC3, SRC, SRRT, SSTR5, ST20, STEEP1, STK25, STX7, SUGP2, SYNE2, TAAR5, TAT, TBC1D17, TBC1D29P, TBKBP1, TCFL5, TCHH, TCL6, TECPR2,
TEDAR, TERT, THRA, TIMM8A, TMC6, TMEM59L, TNK2, TNPO2, TNPO3, TNR, TOGARAM1, TP53TG5, TRAPPC14, TREH, TRIM26, TRIM29, TRMT1, TRMU, TSSK2, TTC23, UNC45A, UNC93A, USP19, USP22, USP46,
USP6NL, VAX2, VPS53, WDTC1, WNT10B, WSCD2, YARS2, ZBP1, ZBTB14, ZBTB22, ZC3H14, ZFTRAF1, ZHX3, ZIC4, ZKSCAN5, ZNF205, ZNF3, ZNF324, ZNF358, ZNF444, ZNF614, ZNF696, ZNF787, ZSCAN26, ZSWIM8

Down-regulated or lower (300):
COL19A1, ZNF671, FOXD2, HLA-DRB6, POMT1, CLCN6, TMPRSS5, SLC39A9, PAX3, RNASEH2B, GPR15, GPX5, COL1A1, ROCK1, LINC00597, RAD51, AP5S1, LOC100131298, DIAPH3, BLTP3B, DDX3X, RPSA, TYRO3, FRS3, TMC7,
DOCK10, BAD, ARHGEF17, NECTIN1, RPS14, PRR14L, CDH20, RPL30, CATSPERZ, MED27, RPLP1, GPR31, PYHIN1, SLC19A4P, APPBP2, CAMSAP1, DLGAP2, KCNJ8, DDX28, GMEB1, PSME4, SRPX2, MUS81, CHRNB3, RPLP0,
CCNJL, IGF2R, AIF1, CACNB1, KCNN1, FLT4, DCTN6, FGF3, DIP2C, RSRC1, DNAJC16, NUP88, TGFBRAP1, NKX2-5, FUBP3, UBC, RNF121, CUL5, MACROH2A1, DLK2, CRIP1, NUP188, OR7E24, LPP, HNMT,
CENPO, SRD5A3, GLRA1, PSMB1, PRSS23, CCT8L2, AZGP1P1, NCAPH, PCDHB17P, CRYBB1, CLASP2, PRIM1, MROH9, PRDM11, FBXO42, ODR4, RFX3, CHML, VAMP5, KIF26B, TPT1, EIF4G2, LDLR, CHD4, YME1L1,
EPN3, SHOX, HAND2, CHRNA6, ST8SIA5, FTH1P5, SCGB2A1, ADAMTSL2, ADNP2, TAAR3P, ITGB1, TPM1, SNTB2, SRF, ADAM12, MOS, POLR3F, MPL, PDE6H, RNF185, ARK2N, KLHL35, EIF2B4, CRYZL1, COX10,
MORC1, BRCA2, FAP, GIPR, RPL18, NRXN3, CNBP, AKT3, RBMY2FP, SCGB1D2, RPL13, RECQL5, LEMD3, MRPS14, GPR107, VWA7, ANXA11, SLC6A2, TASP1, ARSB, CSN1S1, LOC440792, MYCNOS, GPR137, C10orf95,
MORF4L1, SLC4A1AP, SGCD, RPS10, KNL1, PYGL, PGP, EXOSC2, MIR600HG, EIF1, GSN-AS1, FGF6, SRBD1, PCSK6, CUL2, TMEM59, CDKN2A-AS1, PPT1, SMURF1, TRPM3, ADAM19, NR2F6, RPS2, TOP3A, H2BC13,
CCL23, FANCA, KCNQ3, SMARCC1, CCT8, CPLX2, B3GNT3, USP53, AMELX, ATP2B3, TBXA2R, RPS29, SLC18A1, DOLPP1, SRP72, PLXNA2, TRAIP, PPIG, DNAJB12, TCF3, TADA2A, COL4A1, CD3G, KIRREL1, EEF1B2,
SLC4A5, OCEL1, GGTLC2, C8A, LLGL1, CCN1, SYDE1, PBOV1, PSMB7, KRTAP5-9, APOC4, LOC100131532, DPEP2, ZNF197, OR2J2, SRCAP, CSN2, MSH4, FAU, GPR4, GJA9, DCAF1, FSTL4, PNLIPRP1, SSX7,
VGLL3, ATXN2L, GUCY2F, YIPF1, PBRM1, TRPC4, ITIH4, ERP44, CD28, DPP3, YOD1, RS1, THOC7, TRMT112, ZNF710, KIR2DS3, TRIM48, ACVR2B, DNAJA2, CARS1, INSL6, CCN2, GPR39, RPL13P5, TAF6L,
PPP1CB, MRPL49, FCHSD2, NAG18, PRDM2, CHAC1, SURF1, HMGB1, NCR1, PHEX, EIF5, CNOT9, ENO1, ATP5MC2, CRYGB, PLK4, CRYBA1, RPS15, HESX1, CYRIB, EMC1, ERGIC2, SLC2A8, LMO1, PPP2R5E,
UBE3A, CEACAM6, OR2F2, RUSC2, IL1RAPL2, ZCCHC4, NF1, UCP3, CTSF, MRTFA, PARD3, HTR1D, USH2A, TREM1, RUNX1-IT1, OR2S2, SCAF11, SLC5A4, GNPTAB, YY2, TUB, TRPM8, EPHA5, RAB14, UGGT1
